# SGC0946

Organism: Homo sapiens
Source: Enrichr library Proteomics Drug Atlas 2023
Set type: proteins whose abundance changes after treatment with a compound
Resource: https://www.nature.com/articles/s41587-022-01539-0

Up-regulated or higher (149):
ABHD2, ABHD3, ACACA, ACACB, ACAT2, ACLY, ACSS2, AEN, ALDOC, ANKRD13B, APLP2, APOB, APOE, B4GALT5, BMPR1A, CAB39L, CALCOCO2, CC2D2A, CCN3, CD63, CDKN1A, CENPP, CLGN, CTDSPL, CTSL,
CYP27B1, CYP51A1, DCAF5, DHCR24, DHCR7, DOCK3, DPYD, ELOVL6, FADS1, FAR1, FASN, FDFT1, FDPS, FGFBP1, FMNL1, FRRS1, FTH1, GINM1, GNE, HAS3, HMGCR, HMGCS1, HMOX1, HSD17B7, IDI1,
IFITM3, IFNGR1, IGSF8, IL13RA1, IL6ST, IRX4, ITGA1, ITM2B, ITM2C, JAG1, JOSD1, KCTD20, KMT2B, LAMA2, LAPTM4A, LDLR, LPIN1, LRFN4, LSS, MAP1LC3B2, MARK4, MCL1, MICA, MKNK2, MLXIPL,
MMAB, MMADHC, MSMO1, MTMR4, MTR, MVD, MVK, MYH3, NAPEPLD, NBR1, NCOA4, NDFIP1, NDFIP2, NEU1, NFE2L1, NPHP3, NSDHL, OTUD7A, PAH, PANK3, PAQR7, PCSK9, PCYT2, PDP2, PEG10,
PFKFB1, PFKFB4, PLD3, PRKD3, PRSS8, PRXL2A, PTTG1IP, REEP1, RNF130, RNF145, RNF149, RNF26, RTN4R, SARAF, SAYSD1, SC5D, SCARB1, SCD, SDCBP, SETD6, SIX5, SLC20A1, SLC71A2, SNCA, SON,
SPINT2, SQLE, SQSTM1, SREBF2, SUMO2, TAX1BP1, TBC1D14, TEN1, TGFB1I1, TMEM128, TMEM135, TMEM231, TMEM41B, TNFRSF10B, TNFRSF10D, TNFRSF1A, TNFRSF21, TNFSF9, TPM4, TSPAN3, TTYH2, ZC4H2, ZNF564, ZNF597

Down-regulated or lower (144):
AADAT, ACAD10, ADIPOR1, ARHGEF37, ARL14EPL, ARSK, ASAH1, ATP5IF1, ATP5PF, ATP6V1F, ATP8B2, AZGP1, BANF1, BCAM, BCL2L12, BCS1L, BID, CALM2, CARD8, CCN1, CCN2, CDK2AP1, CHMP3, CHMP4C, CLN5,
CLTB, CLTCL1, CMC2, COA4, COL1A2, CPN1, CR2, CRIP2, CTSH, DDA1, DPCD, DSCAML1, EIF2B4, EPB41L1, ERH, ETS2, FBXO46, FBXW2, FBXW5, FHIT, FOXO1, GCNT1, GMCL2, GON7, H1-4,
HAL, HBA1, HCFC2, HERC3, HIPK3, HRH1, HYKK, IFT70B, IGFBP3, IGFBP5, KALRN, KCNAB1, KCTD17, KLHL23, LGALS1, LPIN2, LRRC28, LRRFIP1, LYRM1, LYST, MAGEA2, MCFD2, MED8, MEGF8, MERTK,
MIMS2, MLYCD, MRPL50, MRPS11, MRPS33, MTFMT, MTPN, MUC16, MYT1, NAAA, NDUFA7, NENF, NIPA2, NME6, OGDHL, PCBD1, PFDN1, PFDN5, PHETA1, PIP, PLEKHM1, POLR2M, POMP, PPCDC, PPT1,
PRODH, PROSER3, PRXL2C, PTCD2, PTPRB, PUSL1, RAB36, REPS2, S100A6, SAXO6, SCO1, SDHAF3, SEPHS2, SEPTIN4, SERPINE1, SLC16A7, SLC35C1, SMPD1, SPAG17, SSNA1, STOML1, STX17, TCEA2, TCOF1, TDRD9,
TECPR1, TFAM, TIMM8A, TLE1, TMSB10, TNNC2, TPST2, TRIAP1, TSPAN31, TTYH3, UNC93B1, UQCRB, VIM, VTN, WARS2, ZDHHC2, ZDHHC3, ZMIZ2, ZNF185
